Set: MCF7 AMINOGLUTETHIMIDE 10NM 24H
Species: Homo sapiens
Database: Enrichr library Sciplex Drug Perturbation Signatures 2025
Set type: genes differentially expressed after treatment with a drug or compound
Resource: https://jaspar.elixir.no/

Up-regulated or higher (499):
ABAT ABHD18 ABHD2 ABL2 ABLIM1 ABR ACAD10 ACYP2 ADAMTS19 ADCY9 ADGRA3 ADIPOR2 ADNP AFDN AGR2 AKAP1 AP1B1 AP3B1 APBB2 APPL2 APRT ARF1 ARID1B ARID4B ARPC2
ARPP19 ASTN2 ATG10 ATG5 ATP5F1C ATXN1 AUP1 BABAM2 BAZ1A BAZ1B BAZ2B BBX BCAS1 BCAS3 BCKDHB BCL7C BDP1 BICD1 BLM BLTP3A BMP7 BMPR1B BMPR2 BPTF BRD4
BRF1 BRK1 BSG BST2 BTBD1 CAB39 CADM1 CALCR CALM1 CALR CALU CAMKK2 CAND1 CARD8 CARM1 CBFB CCNY CCSER1 CDC14A CHLSN CLASP2 CLTB CNKSR3 CNNM4 COA1
COPE COX6A1 COX8A CPA6 CREB1 CRK CSDE1 CTDNEP1 CTNND2 CTPS2 CXXC5 CYB5B DAND5 DCAF10 DCAF6 DCP1A DCTN4 DEGS2 DERL1 DHCR7 DHX40 DNAJC15 DNMBP DOCK1 DOCK6
DPP9 DPY19L3 DROSHA DSCAM DSPP DYNLL2 ECHS1 EEA1 EEF2 EEF2K EFTUD2 EIF2AK2 ENSA ERBB3 ERBB4 ERC2 ERCC6L2 EXOC4 FAF1 FAF2 FAM120A FAM20B FAM222B FBXO28 FEZ2
FGF12 FGF13 FHIP1A FLNA FMNL2 FOXA1 FOXO3 FRAS1 FTH1 FUT8 FZR1 GEMIN5 GFUS GINM1 GIT2 GLG1 GLRA3 GNAQ GNAS GPBP1 GPC6 GPRC5A GTF2IRD2B HACD3 HDGF
HEATR6 HHAT HLA-A HMCN1 HMGN1 HNRNPC HNRNPUL1 HOMER2 HSF1 HYOU1 IFI27 IFI6 IFITM3 IFT74 IGFBP5 IMMT INO80D IQCE IREB2 IRF2BPL ISG15 ITPR2 ITPRID2 JPH1 JTB
KAT7 KAZN KCMF1 KHDC4 KIF5B KMT2C KRR1 KRT18 KRT19 KRT8 L2HGDH LAMC1 LAMP1 LAMP2 LAPTM4A LARGE1 LARP1 LARP4 LARP4B LGALS3BP LIMS1 LMBR1 LNX1 LRFN4 LRP10
LRPPRC LRRC58 LSM14A LTBP1 LY6E LYRM4 MAFB MAML3 MAP2K1 MAP3K2 MAP7 MAPK1 MARVELD2 MAST4 MAVS MBD5 MBNL1 MDH2 MED13 MED13L MEPCE METTL14 METTL6 MGME1 MIPEP
MLEC MLLT10 MLPH MMP16 MOSMO MRE11 MRPL13 MSI2 MTDH MTREX MXD4 MYO5A MYO5C NCKAP1 NDUFAF6 NDUFB1 NDUFB9 NECTIN1 NEDD4 NELFCD NFX1 NHS NINL NKAP NLK
NLN NOC3L NOL10 NONO NPY1R NRBP1 NRDC NRF1 NRG3 NSD2 NSD3 NT5C2 NUCKS1 NUDT3 NUMB NUP155 NUP62 NVL OGA OPA3 P4HA1 PABPC1 PAN3 PARN PARP14
PATJ PCSK6 PDAP1 PDCD5 PDE8A PDIA6 PDPR PFN1 PGPEP1 PGR PHACTR2 PHACTR4 PIGU PIK3R1 PLEKHA6 PLSCR1 PLXDC2 POGZ POTEF POU2F1 PPDPF PPM1A PPP1R12A PPP1R7 PRAG1
PRICKLE2 PRKCE PRKCH PRKD2 PRLR PRPF38B PSD3 PTK2 PTPN6 PTPRA PYDC1 R3HDM2 RAB11FIP3 RAB21 RABEP1 RABGAP1L RACK1 RAD23B RBBP4 RBL2 RBPJ RBPMS RERE REV1 RFWD3
RFX3 RFX7 RGS6 RHOBTB3 RMDN1 RMND1 RNF216 RPL11 RPL13A RPL15 RPL18 RPL18A RPL19 RPL21 RPL27A RPL29 RPL30 RPL32 RPL35A RPL36 RPL37 RPL37A RPL38 RPL6 RPL7
RPL7A RPLP0 RPLP2 RPRD1B RPS11 RPS12 RPS14 RPS15A RPS16 RPS17 RPS18 RPS19 RPS20 RPS21 RPS23 RPS27 RPS29 RPS3 RPS5 RPS6KA5 RPS9 RSL1D1 SBF2 SCAF11 SCAMP1
SCAMP2 SCFD2 SEC31A SEC61A1 SECISBP2 SEL1L SEMA3C SEMA4B SEPTIN9 SERBP1 SERF2 SET SFMBT2 SFT2D2 SGMS1 SH3KBP1 SIL1 SLC16A7 SLC22A15 SLC24A3 SLC35F6 SLC38A2 SLC39A6 SLC39A9 SLC6A14
SLC71A2 SLC7A2 SLC7A6 SLC9A8 SLCO3A1 SLX4IP SMARCA4 SMIM14 SMURF1 SMYD3 SPATS2L SPIDR SPIRE1 SPSB1 SRGAP1 SRP14 SRPK2 SSH2 ST8SIA6 STAU1 STC2 STIP1 STX8 SYNCRIP SYTL2
TANK TAOK3 TAPBP TBC1D5 TCF25 TDRD7 TFF1 TM9SF4 TMBIM6 TMCC1 TMEM150C TMTC2 TNFRSF21 TNRC6A TNRC6C TOB1 TOP2B TPT1 TRAPPC9 TRIM37 TRIM56 TRIO TRIR TRMU TRPM7
TTBK2 TTC17 TTC21B TTC23 TTC3 TUBB TUSC3 TXNIP UBAP2 UBE2E2 UBE3C UBR5 UQCC1 URGCP USP34 USP48 VIRMA VPS13B VPS72 WDPCP WDR45 WDR70 WIPI2 WWOX WWP1
WWP2 XIAP XKR6 XPO1 XRCC5 YME1L1 YWHAQ ZBTB7A ZC3H14 ZCCHC14 ZDHHC17 ZDHHC5 ZFC3H1 ZFP36L1 ZFP36L2 ZFYVE1 ZMYND8 ZNF217 ZNF37A ZNF43 ZNF431 ZNF562 ZNF800 ZSWIM6

Down-regulated or lower (498):
MAPK3, HADHA, SPTSSB, ASPM, GFOD2, KDM3A, NPAS3, NUP43, HDLBP, RPTOR, KDELR2, PRIM2, YWHAZ, ZFHX3, CTSD, NPC1, LLGL2, EMP2, SPTLC2, TRIP11, HNRNPR, SLC1A5, FRMD5, ITGB5, OPHN1,
RARS1, SVIL, STRN3, HIP1, AKAP13, SNX4, TMED4, RRP1B, LRP1B, PPP6R3, RNF167, NRP1, UBL4A, FOXO1, SPATA7, SF1, ATF7IP, ZC3HAV1, MARCHF6, GATA3, RPL27, ROCK2, MAP4, GOLGB1, RPS24,
NAA25, SIPA1L1, HSPH1, TFF3, S100A10, MAGI3, SSR2, TJP1, GTF3C4, PBX3, ZNF518A, FOXK2, RNASEK, PPM1G, EZH2, SCD, NPLOC4, DPYD, NEBL, HUWE1, KCNK15, ZNF367, USP32, TMED10, PUM2,
REST, DOP1B, ANLN, UBXN7, UBE2E1, MAP4K3, STUB1, IGF1R, DYNC2I2, HSP90AB1, PSEN1, BRMS1L, HERC4, TPX2, KNL1, RUNX1, NT5C3A, CENPF, KIAA0319L, OVOL2, LYPD6, GTF2IRD1, RAB11FIP1, BEX3, ACSL3,
PPP3CA, NFATC2IP, HDAC2, NCOA3, STARD13, DDX5, RASA2, RCC2, CHD9, ZNF148, ZFR, PSMD2, VGLL4, APPBP2, KPNA3, CRYBG1, DICER1, ATP2A2, TM9SF2, NDUFV1, CRIM1, SP3, DCPH1, UBL3, VMP1,
PCNX1, SKP1, RAP1B, BCL2L11, RAB31, DLG1, ZNF292, AXIN1, GRN, PKP4, ABL1, CPEB2, CLIC4, NFE2L1, CHD1, PA2G4, RPS6KA3, ARHGAP35, FBXO34, UBE2M, ABCC5, BCL2, USP4, AMZ1, PEBP1,
RGS12, IGBP1, THOC7, SCAP, PAPSS2, TPM4, ECPAS, ELF2, TFG, DAPK3, SKA2, CUX1, PRKCZ, DDX42, WDHD1, TENM3, ZNF609, CD63, MGP, FMN1, PFKP, ATP2B4, TIAM1, LIN7A, ANO10,
HIF1A, ENAH, TPD52L2, RPRD1A, DNA2, UBP1, RAB10, SEPTIN7, CENPB, MIER1, SUPT6H, GFRA1, CCT3, PALLD, HNRNPF, GIGYF2, DBF4, MAP3K5, GABPB1, EML4, SEPHS1, DIP2C, CRACD, GSK3B, ZBTB35,
IQGAP1, CLTC, KTN1, PIAS1, SLMAP, CSE1L, UBQLN1, CAPZB, TTF2, SQLE, SNW1, UBAC1, RSF1, RDX, BCAS4, RTN4, PPP1R13B, EEF1A2, CCDC6, SPPL2A, GIPC1, DNAAF5, PTBP2, ESR1, EGR3,
ITGB1, ACVR1, SYAP1, SUPT16H, EVL, PITPNC1, CDC42SE2, TEX2, PPM1D, ERBIN, RAD21, G3BP2, RAB6A, PI4KA, ECT2, SERINC5, PPIB, BRAF, EPHA4, TRPS1, CDK17, EDF1, NRCAM, ARL8B, OS9,
NUDCD1, USP9X, EPHA7, MYL6, SPATS2, ACTN1, KDM3B, EMCN, CRY1, RAB40C, CDC42BPB, VANGL1, PCMT1, NCOR2, WBP1L, ZNF638, SACK1H, MALRD1, GLB1, EPN2, GPATCH8, TET2, FNBP4, MKLN1, MRTFA,
STXBP5, TMEM64, CENPE, DNM2, ATP6V1A, UBA2, TOR1AIP2, ROCK1, CCDC47, CYRIB, UBE2G1, LAPTM4B, KDM5A, H3-3B, DNAJB6, CHD4, MTMR14, GAPVD1, AGO2, ABTB2, DTNA, ACTN4, MICAL3, NPEPPS, MESD,
CBL, LMNA, GAN, INPP4B, MROH1, PRR11, COL5A1, DSTN, CHD3, TCEAL4, SNRPA1, SULF2, TRRAP, SNX8, DCDC2, KDM5B, CARMIL1, MYADM, NAP1L1, GLYR1, CA12, PSMC3, PICALM, SGCG, LDLR,
DCAF5, WDR59, PRRC2C, ZMYM2, ETFA, ESPN, DNAAF9, BICDL1, FNDC3B, BTBD2, WEE1, KYNU, MACROH2A1, SLC7A1, TUBD1, LMTK2, TCF12, HMGB1, SINHCAF, ERCC3, ARIH1, USP8, OLA1, COBL, MACC1,
BRIP1, CBX4, MGRN1, NHSL1, KIAA1958, BAZ2A, ABCC1, FZD6, RPS6KB1, ARSG, TOM1L2, NMD3, HNRNPU, STYXL1, YES1, SCARB2, WASF2, EP400, FAM174B, ARID2, MYO5B, ZNF652, PNKD, COG5, WDR4,
MYH9, RCOR1, RBM19, SCD5, ANKRD44, HSPD1, TENT2, NECTIN2, NHERF1, DGKZ, MAP4K5, ZDHHC12, TRIM33, PKM, WDR20, CGN, RPSA, JMJD1C, RDH13, SYPL1, ZKSCAN1, NFE2L2, CARHSP1, EPS15L1, SEC11A,
RTN3, TICRR, RPN1, HECTD4, DDX56, CREBBP, PLEC, STRBP, PARD6B, NAV1, TMEM164, CCAR1, CTCF, EXOC6B, CDK13, PCCA, TUBA1B, PIEZO1, BMPR1A, CDK6, LURAP1L, ATG4B, TULP4, VCP, EIF3E,
JPT1, CELSR1, MORF4L2, HSPB1, PMEPA1, XBP1, MGAT5, CBX1, CLIP1, RB1CC1, MPP7, RAD51B, H2AJ, GNB2, FERMT2, TFDP2, E2F6, GPR107, RNASE3, ALKBH5, RREB1, PLXNA4, EZR, GOLGA4, CDYL,
ZFP64, ATP1A4, TOGARAM1, CD81, RALGAPA2, GSPT1, ADCY1, TMPRSS4, CUL1, VAV2, PHF21A, ZC3H13, PHGDH, TLK1, SNTB2, TUBA1A, MMS19, STAT5B, MAPKAPK2, ITGB4, B4GALT1, GOLGA3, NBEAL1, REV3L, CCNF,
TOP2A, OSBPL10, AFF1, PHB2, RANBP17, KMT2E, SYT1, ATP11C, ZDHHC20, AK1, SLC19A2, PRKDC, EPHB4, NR2F2, PUM1, MARK3, MRPS25, TUG1, TOP1, KIF23, UBA1, TRAPPC8, TCERG1
